Organism: Mus musculus
Source: Enrichr library HDSigDB Mouse 2021
Set type: gene signatures collected for Huntington's disease research
Resource: https://www.hdinhd.org/

Genes (71):
- Pcdh15 (protocadherin 15)
- Lrrc4c (leucine rich repeat containing 4C)
- Tenm2 (teneurin transmembrane protein 2)
- Dock10 (dedicator of cytokinesis 10)
- Cadm2 (cell adhesion molecule 2)
- Ank3 (ankyrin 3, epithelial)
- Arsb (arylsulfatase B)
- Nkain2 (Na+/K+ transporting ATPase interacting 2)
- Sema5a (sema domain, seven thrombospondin repeats (type 1 and type 1-like), transmembrane domain (TM) and short cytoplasmic domain, (semaphorin) 5A)
- Grm7 (glutamate receptor, metabotropic 7)
- Il1rapl1 (interleukin 1 receptor accessory protein-like 1)
- Mid1 (midline 1)
- Ntm (neurotrimin)
- Ctnna2 (catenin alpha 2)
- Nrxn2 (neurexin II)
- Atp1b1 (ATPase, Na+/K+ transporting, beta 1 polypeptide)
- Plppr1 (phospholipid phosphatase related 1)
- Khdrbs2 (KH domain containing, RNA binding, signal transduction associated 2)
- Unc5c (unc-5 netrin receptor C)
- Prkca (protein kinase C, alpha)
- Magi2 (membrane associated guanylate kinase, WW and PDZ domain containing 2)
- Frmpd4 (FERM and PDZ domain containing 4)
- Astn1 (astrotactin 1)
- Dlg2 (discs large MAGUK scaffold protein 2)
- Fry (FRY microtubule binding protein)
- Cntn6 (contactin 6)
- Adgrb3 (adhesion G protein-coupled receptor B3)
- Lrrtm4 (leucine rich repeat transmembrane neuronal 4)
- Bcas1 (brain enriched myelin associated protein 1)
- Cntnap2 (contactin associated protein-like 2)
- Hspa8 (heat shock protein family A (Hsp70) member 8)
- Gria1 (glutamate receptor, ionotropic, AMPA1 (alpha 1))
- Cdh18 (cadherin 18)
- Dmd (dystrophin, muscular dystrophy)
- Pcdh7 (protocadherin 7)
- Akap6 (A kinase anchor protein 6)
- Zbtb20 (zinc finger and BTB domain containing 20)
- Plcb1 (phospholipase C, beta 1)
- Nrg1 (neuregulin 1)
- Csmd1 (CUB and Sushi multiple domains 1)
- Asic2 (acid-sensing ion channel 2)
- Dpp6 (dipeptidylpeptidase 6)
- Lsamp (limbic system-associated membrane protein)
- Rtn1 (reticulon 1)
- Dscaml1 (DS cell adhesion molecule like 1)
- Ppp2r2b (protein phosphatase 2, regulatory subunit B, beta)
- Hip1 (huntingtin interacting protein 1)
- Lhfpl3 (lipoma HMGIC fusion partner-like 3)
- Dnm3 (dynamin 3)
- Cdh20 (cadherin 20)
- Lrp1b (low density lipoprotein-related protein 1B)
- Samd12 (sterile alpha motif domain containing 12)
- Pcdh9 (protocadherin 9)
- Dscam (DS cell adhesion molecule)
- Dcc (DCC netrin 1 receptor)
- Anks1b (ankyrin repeat and sterile alpha motif domain containing 1B)
- Ttr (transthyretin)
- Nlgn1 (neuroligin 1)
- Klf12 (Kruppel-like transcription factor 12)
- Kif13a (kinesin family member 13A)
- Pid1 (phosphotyrosine interaction domain containing 1)
- Robo1 (roundabout guidance receptor 1)
- Sgcd (sarcoglycan, delta (dystrophin-associated glycoprotein))
- Erbb4 (erb-b2 receptor tyrosine kinase 4)
- Srgap3 (SLIT-ROBO Rho GTPase activating protein 3)
- Elmo1 (engulfment and cell motility 1)
- Opcml (opioid binding protein/cell adhesion molecule-like)
- Sgcz (sarcoglycan zeta)
- Kcnd2 (potassium voltage-gated channel, Shal-related family, member 2)
- Abtb2 (ankyrin repeat and BTB domain containing 2)
- Myt1 (myelin transcription factor 1)

Gene set: Genes Up-Regulated In OPCs Of R6/2 Vs WT PMID32681824
Study: PMID:32681824
